Gene set: SBI-0640756_SK-MEL-2
Species: Homo sapiens
Database: Harmonizome dataset Tahoe Therapeutics Tahoe 100M Perturbation Atlas
Description: SBI-0640756 perturbation in SK-MEL-2 cell line (Tahoe Therapeutics)
Set type: drug perturbation
Association: gene-drug perturbation associations by differential expression of gene following drug perturbation
Measurement: gene expression by RNA-seq

Increased expression (100):
HSP90AA1, SERPINA3, IGFBP3, ANGPTL4, ENO1, ICAM1, SIPA1L1, ASPH, FNDC3B, DCBLD2, HSP90AB1, RNF213, ENO2, SQSTM1, HLA-B, ATF4, HLA-A, BICD1, RUNX1, SYNE2, ADAR, FLNA, IFI6, PPFIA1, NFE2L1,
RPS17, TMTC2, PKM, TLN1, TPI1, RPS3, CCND1, EHBP1, ITPR1, PARP14, VPS13B, PTPRK, HNRNPH1, SRRM2, NT5E, SVIL, TENM3, KTN1, SATB2, DCAF7, ABTB2, RPS12, EFCAB13, OAS2, IFI44L,
INTS6, MAGI2, HSPA8, GOLGB1, S100A13, BPTF, WNT2B, BRD2, CHMP5, SHISA5, WWTR1, CHRM3, CTNND1, HIVEP2, EIF4G3, LRRFIP1, CREBBP, AMOTL1, WAPL, CADM2, PLEC, TULP4, LRAT, FRMD4A, PARP12,
SMAD3, EGR1, ERC2, GBE1, RNF19A, SERPINE2, MTAP, DNM3, ZNFX1, IFITM3, OGA, LRRC23, KIF5B, SOX10, BAZ1B, GMDS, CYB5R3, ARIH1, KYNU, FBXO11, RPL31, PARD3B, LOC112694756, DHX40, LOC102724023

Decreased expression (100):
- GAPDH (glyceraldehyde-3-phosphate dehydrogenase)
- HSPA5 (heat shock protein family A (Hsp70) member 5)
- FN1 (fibronectin 1)
- IMMP2L (inner mitochondrial membrane peptidase subunit 2)
- FMN1 (formin 1)
- SPAG9 (sperm associated antigen 9)
- ARL6IP1 (ARL6 interacting reticulophagy regulator 1)
- CXCL8 (C-X-C motif chemokine ligand 8)
- UBE2E2 (ubiquitin conjugating enzyme E2 E2)
- CHD1 (chromodomain helicase DNA binding protein 1)
- GOLGA4 (golgin A4)
- ZFAND3 (zinc finger AN1-type containing 3)
- VIM (vimentin)
- LSAMP (limbic system associated membrane protein)
- PABPC1 (poly(A) binding protein cytoplasmic 1)
- NAMPT (nicotinamide phosphoribosyltransferase)
- CSDE1 (cold shock domain containing E1)
- CANX (calnexin)
- PTTG1IP (PTTG1 interacting protein)
- TXNRD1 (thioredoxin reductase 1)
- CTNNA1 (catenin alpha 1)
- ANKRD28 (ankyrin repeat domain 28)
- PMEL (premelanosome protein)
- RPL23 (ribosomal protein L23)
- RHOA (ras homolog family member A)
- SBF2 (SET binding factor 2)
- TENM1 (teneurin transmembrane protein 1)
- ELF2 (E74 like ETS transcription factor 2)
- ABL2 (ABL proto-oncogene 2, non-receptor tyrosine kinase)
- TRIM33 (tripartite motif containing 33)
- SFTPA2 (surfactant protein A2)
- CENPF (centromere protein F)
- ERO1A (endoplasmic reticulum oxidoreductase 1 alpha)
- ELL2 (elongation factor for RNA polymerase II 2)
- CAPZA1 (capping actin protein of muscle Z-line subunit alpha 1)
- ITGB1 (integrin subunit beta 1)
- ZFAND6 (zinc finger AN1-type containing 6)
- TAX1BP1 (Tax1 binding protein 1)
- STAG2 (STAG2 cohesin complex component)
- CLIC4 (CLIC family member 4)
- LCORL (ligand dependent nuclear receptor corepressor like)
- RNF145 (ring finger protein 145)
- SLC25A36 (solute carrier family 25 member 36)
- KLF6 (KLF transcription factor 6)
- NPEPPS (aminopeptidase puromycin sensitive)
- BACE2 (beta-secretase 2)
- OLA1 (Obg like ATPase 1)
- TSC22D2 (TSC22 domain family member 2)
- RAB1A (RAB1A, member RAS oncogene family)
- IGF2BP2 (insulin like growth factor 2 mRNA binding protein 2)
- KPNA4 (karyopherin subunit alpha 4)
- HNRNPA2B1 (heterogeneous nuclear ribonucleoprotein A2/B1)
- PDIA3 (protein disulfide isomerase family A member 3)
- UBC (ubiquitin C)
- SETD5 (SET domain containing 5)
- EMP1 (epithelial membrane protein 1)
- HSP90B1 (heat shock protein 90 beta family member 1)
- GSK3B (glycogen synthase kinase 3 beta)
- ANKRD1 (ankyrin repeat domain 1)
- SLC39A11 (solute carrier family 39 member 11)
- HIF1A (hypoxia inducible factor 1 subunit alpha)
- RAB7A (RAB7A, member RAS oncogene family)
- NGLY1 (N-glycanase 1)
- MSN (moesin)
- CLTC (clathrin heavy chain)
- WDR36 (WD repeat domain 36)
- TPD52 (tumor protein D52)
- TEAD1 (TEA domain transcription factor 1)
- KLHL24 (kelch like family member 24)
- MBNL1 (muscleblind like splicing regulator 1)
- UBA6 (ubiquitin like modifier activating enzyme 6)
- TOP2A (DNA topoisomerase II alpha)
- RPS6KC1 (ribosomal protein S6 kinase C1)
- YEATS2 (YEATS domain containing 2)
- PUM2 (pumilio RNA binding family member 2)
- EYA1 (EYA transcriptional coactivator and phosphatase 1)
- SNX9 (sorting nexin 9)
- CALU (calumenin)
- ANLN (anillin, actin binding protein)
- CUL3 (cullin 3)
- DSCAM (DS cell adhesion molecule)
- RAD21 (RAD21 cohesin complex component)
- FXR1 (FMR1 autosomal homolog 1)
- MT1X (metallothionein 1X)
- NUCKS1 (nuclear casein kinase and cyclin dependent kinase substrate 1)
- JMJD1C (jumonji domain containing 1C)
- ZNF292 (zinc finger protein 292)
- GULP1 (GULP PTB domain containing engulfment adaptor 1)
- PHLDA1 (pleckstrin homology like domain family A member 1)
- DYRK1A (dual specificity tyrosine phosphorylation regulated kinase 1A)
- KAZN (kazrin, periplakin interacting protein)
- CSNK1E (casein kinase 1 epsilon)
- SCARB2 (scavenger receptor class B member 2)
- GLG1 (golgi glycoprotein 1)
- SEPTIN7 (septin 7)
- RPS23 (ribosomal protein S23)
- AKAP10 (A-kinase anchoring protein 10)
- KMT2E (lysine methyltransferase 2E (inactive))
- QKI (QKI, KH domain containing RNA binding)
- CLIP4 (CAP-Gly domain containing linker protein family member 4)
